Organism: Homo sapiens
Source: Harmonizome dataset Tahoe Therapeutics Tahoe 100M Perturbation Atlas
Set type: drug perturbation
Association: gene-drug perturbation associations by differential expression of gene following drug perturbation
Measurement: gene expression by RNA-seq

Increased expression (100):
AKAP12, HSP90AB1, TFPI2, YBX3, MYH9, TPM3, ERRFI1, KTN1, NPM1, GRAMD1B, SLC2A3, PABPC1, HNRNPA2B1, DNAJA1, HSPA8, SET, BRD2, DNAJC5, RPL3, RPS3, KRT18, TPI1, WNK1, SYNE2, CALM2,
KPNA4, HNRNPA1, EEF2, TM4SF1, HNRNPU, CSNK1A1, CTTN, MKI67, NIPBL, RPS2, ANO6, CLTC, HSP90B1, ELL2, PTMA, MSN, ITGA2, EEF1A1, BNIP3L, HIVEP2, SPTBN1, APLP2, ACTN1, EIF4G2, CPNE1,
HSP90AA1, PRRC2C, PNN, STK4, NONO, TOP2A, MACF1, PLEC, RRM2, NUMA1, TPM2, ATP1B3, DSPP, EIF4A1, DDX5, RTN4, PRKDC, SPTAN1, DENR, NFAT5, CHD4, ITGB1, KDM2A, EIF2AK2, CEP250,
SNRNP200, YBX1, PPME1, RPS12, TEAD1, SUPT6H, FKBP4, ADAR, EIF3A, SPAG9, TLN1, ACTR3, PDIA6, MSH6, DOCK5, SRRM2, TXNRD1, XPO1, CAPRIN2, PPP1R15A, DDAH1, YWHAZ, MARCHF4, HNRNPH1, CALD1

Decreased expression (100):
GAPDH HSPA5 RPL35A IMMP2L TAS2R14 RAD51B VIM NCOA7 ERO1A THSD4 OSMR SCD ZBTB20 ITPR2 HMGA2 RAB7A TMEM165 GNAS GNB1 MTHFD1L SHANK2 ZCCHC7 RPS24 EGFR TANC2
PDE10A SMAD3 ATG7 CAMKMT EML4 VDAC1 KPNB1 RBPJ KCNMA1 RPL34 ATXN1 RYR3 PTPRN2 SUPT3H COPB2 HMGA1 PPDPF GFPT1 GOSR1 RSF1 TMSB10 TPT1 DENND1A LMAN1 AHNAK
BABAM2 IARS1 BRAF ENOSF1 WASF2 CCND1 ARFGEF2 MBD5 ARB2A TMEM131 CNOT2 UBE2E2 SPDYA TAPBP ATF6 PRH1 NF1 KIAA1328 RAB1A FTL ATRX VCL RPS4X RPS20 RPL23
SBF2 KLF6 NTSR1 ADGRG6 UBE2H RPL13A KHDRBS1 AP1S3 ZMYND8 MKLN1 STRN3 GLG1 RPLP0 AFF3 ZFP64 HM13 DLG1 MAP4 PHF14 MARCKS MON2 TOMM20 DCAF10 FMN1 BCAS3

Gene list: Minodronic acid_NCI-H23
Minodronic acid perturbation in NCI-H23 cell line (Tahoe Therapeutics)
